Gene list: Larotrectinib_NCI-H2122
Species: Homo sapiens
Database: Harmonizome dataset Tahoe Therapeutics Tahoe 100M Perturbation Atlas
Description: Larotrectinib perturbation in NCI-H2122 cell line (Tahoe Therapeutics)
Set type: drug perturbation
Association: gene-drug perturbation associations by differential expression of gene following drug perturbation
Measurement: gene expression by RNA-seq

Increased expression (100):
- EGFR (epidermal growth factor receptor)
- DST (dystonin)
- ITGA2 (integrin subunit alpha 2)
- HSP90AA1 (heat shock protein 90 alpha family class A member 1)
- LRBA (LPS responsive beige-like anchor protein)
- PPP6R3 (protein phosphatase 6 regulatory subunit 3)
- RUNX1 (RUNX family transcription factor 1)
- PDE10A (phosphodiesterase 10A)
- NALF1 (NALCN channel auxiliary factor 1)
- GBE1 (1,4-alpha-glucan branching enzyme 1)
- PDE4D (phosphodiesterase 4D)
- ROBO2 (roundabout guidance receptor 2)
- MCTP1 (multiple C2 and transmembrane domain containing 1)
- MMAB (metabolism of cobalamin associated B)
- IMMP2L (inner mitochondrial membrane peptidase subunit 2)
- ZC3HAV1 (zinc finger CCCH-type containing, antiviral 1)
- LIMCH1 (LIM and calponin homology domains 1)
- ANKRD17 (ankyrin repeat domain 17)
- RIGI (RNA sensor RIG-I)
- ANKHD1 (ankyrin repeat and KH domain containing 1)
- AK1 (adenylate kinase 1)
- INHBA (inhibin subunit beta A)
- IFIH1 (interferon induced with helicase C domain 1)
- GMDS (GDP-mannose 4,6-dehydratase)
- LAMA4 (laminin subunit alpha 4)
- CAMK1D (calcium/calmodulin dependent protein kinase ID)
- PRKCE (protein kinase C epsilon)
- GLCCI1 (glucocorticoid induced 1)
- ABL2 (ABL proto-oncogene 2, non-receptor tyrosine kinase)
- NKD1 (NKD inhibitor of Wnt signaling pathway 1)
- AGO3 (argonaute RISC catalytic component 3)
- MACF1 (microtubule actin crosslinking factor 1)
- PDPK1 (3-phosphoinositide dependent protein kinase 1)
- KLF7 (KLF transcription factor 7)
- DNAJC5 (DnaJ heat shock protein family (Hsp40) member C5)
- ZEB1 (zinc finger E-box binding homeobox 1)
- OSBPL8 (oxysterol binding protein like 8)
- RPL26 (ribosomal protein L26)
- DOCK5 (dedicator of cytokinesis 5)
- ZSWIM6 (zinc finger SWIM-type containing 6)
- SMAD2 (SMAD family member 2)
- SVIL (supervillin)
- EFNA5 (ephrin A5)
- ERC2 (ELKS/RAB6-interacting/CAST family member 2)
- GOLGA4 (golgin A4)
- CNKSR3 (CNKSR family member 3)
- HMGA2 (high mobility group AT-hook 2)
- HNRNPA2B1 (heterogeneous nuclear ribonucleoprotein A2/B1)
- UACA (uveal autoantigen with coiled-coil domains and ankyrin repeats)
- GNB1 (G protein subunit beta 1)
- SLC7A11 (solute carrier family 7 member 11)
- GNAQ (G protein subunit alpha q)
- EPAS1 (endothelial PAS domain protein 1)
- KIF5B (kinesin family member 5B)
- CD44 (CD44 molecule (IN blood group))
- CYRIB (CYFIP related Rac1 interactor B)
- ERO1A (endoplasmic reticulum oxidoreductase 1 alpha)
- SRSF11 (serine and arginine rich splicing factor 11)
- URI1 (URI1 prefoldin like chaperone)
- PLOD2 (procollagen-lysine,2-oxoglutarate 5-dioxygenase 2)
- GLS2 (glutaminase 2)
- RAD51B (RAD51 paralog B)
- GLG1 (golgi glycoprotein 1)
- RPS20 (ribosomal protein S20)
- GPHN (gephyrin)
- FAM168A (family with sequence similarity 168 member A)
- PRKCA (protein kinase C alpha)
- THSD4 (thrombospondin type 1 domain containing 4)
- TBC1D5 (TBC1 domain family member 5)
- ACTN4 (actinin alpha 4)
- KDM4C (lysine demethylase 4C)
- SDK1 (sidekick cell adhesion molecule 1)
- PUM2 (pumilio RNA binding family member 2)
- EIF1 (eukaryotic translation initiation factor 1)
- NR3C1 (nuclear receptor subfamily 3 group C member 1)
- ABI3BP (ABI family member 3 binding protein)
- KCNMA1 (potassium calcium-activated channel subfamily M alpha 1)
- NCOR1 (nuclear receptor corepressor 1)
- CARD16 (caspase recruitment domain family member 16)
- BNIP3L (BCL2 interacting protein 3 like)
- RPS27A (ribosomal protein S27a)
- KDM5A (lysine demethylase 5A)
- CUL4A (cullin 4A)
- TPM3 (tropomyosin 3)
- CDH13 (cadherin 13)
- EXOC6B (exocyst complex component 6B)
- MAGI3 (membrane associated guanylate kinase, WW and PDZ domain containing 3)
- SCFD1 (sec1 family domain containing 1)
- NBEA (neurobeachin)
- MAP1B (microtubule associated protein 1B)
- DENND4C (DENN domain containing 4C)
- MYCBP2 (MYC binding protein 2)
- HSPH1 (heat shock protein family H (Hsp110) member 1)
- AREG (amphiregulin)
- PPP1R15A (protein phosphatase 1 regulatory subunit 15A)
- HNRNPC (heterogeneous nuclear ribonucleoprotein C)
- ZCCHC7 (zinc finger CCHC-type containing 7)
- WAPL (WAPL cohesin release factor)
- SLTM (SAFB like transcription modulator)
- ASAP1 (ArfGAP with SH3 domain, ankyrin repeat and PH domain 1)

Decreased expression (100):
GAPDH, FTL, VIM, PABPC1, KRT17, KMT2C, NDRG1, S100A9, NCOA3, GPRC5A, RAB1A, PRRC2C, MKLN1, RPL23, ERRFI1, CYP1B1, YWHAZ, BTG1, RAB11FIP1, HSP90B1, SQSTM1, ITGB1, ZFAND3, PKM, PGK1,
PARD3, TXNIP, CTNNA1, SEC31A, UBA6, TMSB10, PTPN12, TPT1, ATP1B1, ANXA1, UBE2H, TMEM123, BAZ2A, PHF21A, SLMAP, SCD, ATP2C2, GRB10, CUL3, SERPINB1, KDM5B, IFIT2, UBR5, HILPDA, ATOSA,
MGAT5, RPS6KA3, RAD23B, MYO1E, RPL19, PDIA3, AKAP9, CALU, PLEKHA1, ACBD3, RPL32, WASF2, RICTOR, RNF19A, ARHGAP21, ITCH, MAST4, ACTG1, ATXN1, RBM39, SOD2, TSC22D2, AMBRA1, NAMPT, MATR3,
P4HB, CCNI, COPA, MACC1, TPR, PLAUR, PAFAH1B1, P4HA1, H3-3B, CLTC, GPBP1, CANX, CUL1, RPL7A, STEAP4, SREBF2, CPEB4, AGFG1, UBAP1, S100A10, MAP1LC3B, EPSTI1, CTNNB1, RPS11, SIK3
